Gene list: Genes Up-Regulated In Expression In Cerebellum Of 11 Wk SCA1 Spinocerebellar Ataxia 1 Mice GSE2867
Species: Mus musculus
Database: Enrichr library HDSigDB Mouse 2021
Study: GSE2867
Set type: gene signatures collected for Huntington's disease research
Resource: https://www.hdinhd.org/

Genes (85):
- Elavl2 (ELAV like RNA binding protein 2)
- Il31ra (interleukin 31 receptor A)
- Slc5a7 (solute carrier family 5 (choline transporter), member 7)
- E2f8 (E2F transcription factor 8)
- Scpep1 (serine carboxypeptidase 1)
- Mark4 (MAP/microtubule affinity regulating kinase 4)
- Itgb1 (integrin beta 1 (fibronectin receptor beta))
- Tpt1 (tumor protein, translationally-controlled 1)
- Tmem59 (transmembrane protein 59)
- Coro1c (coronin, actin binding protein 1C)
- Atn1 (atrophin 1)
- Tubb4b (tubulin, beta 4B class IVB)
- F2r (coagulation factor II thrombin receptor)
- Serpina6 (serine (or cysteine) peptidase inhibitor, clade A, member 6)
- Atxn10 (ataxin 10)
- Max (Max protein)
- Actb (actin, beta)
- Cidea (cell death-inducing DNA fragmentation factor, alpha subunit-like effector A)
- Clec7a (C-type lectin domain family 7, member a)
- Celf2 (CUGBP, Elav-like family member 2)
- Rbmx (RNA binding motif protein, X chromosome)
- Mark2 (MAP/microtubule affinity regulating kinase 2)
- Polr2a (polymerase (RNA) II (DNA directed) polypeptide A)
- Cdyl (chromodomain protein, Y chromosome-like)
- Marcks (myristoylated alanine rich protein kinase C substrate)
- Hsd3b9 (hydroxy-delta-5-steroid dehydrogenase, 3 beta- and steroid delta-isomerase 9)
- Sncb (synuclein, beta)
- Slc2a2 (solute carrier family 2 (facilitated glucose transporter), member 2)
- Sec16b (SEC16 homolog B, endoplasmic reticulum export factor)
- Fignl1 (fidgetin-like 1)
- Stam2 (signal transducing adaptor molecule (SH3 domain and ITAM motif) 2)
- Cpa3 (carboxypeptidase A3, mast cell)
- Creb1 (cAMP responsive element binding protein 1)
- Syp (synaptophysin)
- Nfya (nuclear transcription factor-Y alpha)
- Rb1 (RB transcriptional corepressor 1)
- Hnrnpr (heterogeneous nuclear ribonucleoprotein R)
- Slc8a1 (solute carrier family 8 (sodium/calcium exchanger), member 1)
- Gcnt2 (glucosaminyl (N-acetyl) transferase 2)
- Fkbp11 (FK506 binding protein 11)
- Kdm5c (lysine demethylase 5C)
- Pcdhb1 (protocadherin beta 1)
- Slc7a4 (solute carrier family 7 (cationic amino acid transporter, y+ system), member 4)
- Oosp1 (oocyte secreted protein 1)
- Hnrnpdl (heterogeneous nuclear ribonucleoprotein D-like)
- Acot6 (acyl-CoA thioesterase 6)
- Srrm2 (serine/arginine repetitive matrix 2)
- Ndn (necdin, MAGE family member)
- Sf3a2 (splicing factor 3a, subunit 2)
- Uroc1 (urocanase domain containing 1)
- Tpbg (trophoblast glycoprotein)
- C3ar1 (complement component 3a receptor 1)
- Armcx2 (armadillo repeat containing, X-linked 2)
- Gigyf2 (GRB10 interacting GYF protein 2)
- Enpep (glutamyl aminopeptidase)
- Arl14ep (ADP-ribosylation factor-like 14 effector protein)
- Adgre1 (adhesion G protein-coupled receptor E1)
- Ifna14 (interferon alpha 14)
- Aspm (abnormal spindle microtubule assembly)
- Trim27 (tripartite motif-containing 27)
- Zeb1 (zinc finger E-box binding homeobox 1)
- Nfia (nuclear factor I/A)
- Kcnab3 (potassium voltage-gated channel, shaker-related subfamily, beta member 3)
- Pvt1 (Pvt1 oncogene)
- Xist (inactive X specific transcripts)
- Clasp2 (CLIP associating protein 2)
- Ankrd49 (ankyrin repeat domain 49)
- Ccrl2 (C-C motif chemokine receptor-like 2)
- Ccn4 (cellular communication network factor 4)
- Acsl4 (acyl-CoA synthetase long-chain family member 4)
- Synpr (synaptoporin)
- Ssr1 (signal sequence receptor, alpha)
- Casr (calcium-sensing receptor)
- Cmtr2 (cap methyltransferase 2)
- Aldh2 (aldehyde dehydrogenase 2, mitochondrial)
- Mtmr2 (myotubularin related protein 2)
- Ces4a (carboxylesterase 4A)
- Gnai3 (G protein subunit alpha i3)
- Nnt (nicotinamide nucleotide transhydrogenase)
- Tpm3 (tropomyosin 3, gamma)
- Spock1 (sparc/osteonectin, cwcv and kazal-like domains proteoglycan 1)
- Krtap5-24 (keratin associated protein 5-24)
- Slamf6 (SLAM family member 6)
- Axl (AXL receptor tyrosine kinase)
- Aif1l (allograft inflammatory factor 1-like)
